flupentixol
Homo sapiens, DSigDB

Evidence: expression signature from Connectivity Map microarrays

Down in HL60 cells (46):
ACTR2, ATP6V1A, BUB1, CASP2, CCNT1, CDC42, CDV3, CEP350, DCAF16, DDX17, DHX9, DICER1, DLG1, EHBP1, EIF5A, FAF2, GTF2A1, HIP1, ID2, IQGAP1, KLF9, KPNA3, LDLR, MIS18BP1, NFAT5,
NRIP3, PPP1R12A, PRPF4, PRRC2C, PTPN12, RANBP2, SECISBP2L, SF3B1, SLC16A7, SMC3, SMC5, SPIN1, SRSF6, STK4, TMEM260, TMPO, WAC, ZC2HC1A, ZFR, ZMYM2, ZNF124

Up in MCF7 cells (3):
CYP1B1, GDF15, PHLDA1

Down in PC3 cells (2):
- TMPO (thymopoietin)
- MOB1A (MOB kinase activator 1A)

Up in PC3 cells (12):
- CTH (cystathionine gamma-lyase)
- HERPUD1 (homocysteine inducible ER protein with ubiquitin like domain 1)
- DDIT3 (DNA damage inducible transcript 3)
- NUPR1 (nuclear protein 1, transcriptional regulator)
- TRIB3 (tribbles pseudokinase 3)
- SQSTM1 (sequestosome 1)
- AMIGO2 (adhesion molecule with Ig like domain 2)
- WIPI1 (WD repeat domain, phosphoinositide interacting 1)
- SYT1 (synaptotagmin 1)
- GDF15 (growth differentiation factor 15)
- DNAJB9 (DnaJ heat shock protein family (Hsp40) member B9)
- ASNS (asparagine synthetase (glutamine-hydrolyzing))
